# CPC002 HA1E 6H-deoxycorticosterone-10.0

Organism: Homo sapiens
Source: Enrichr library LINCS L1000 Chem Pert
Set type: genes differentially expressed after treatment with a drug or compound
Resource: https://clue.io/

Up-regulated or higher (65):
YME1L1 RPA1 PTGDR AP3S2 NCKAP1 RBKS COPS8 ITGA7 AMPD2 HBB CXCR4 GLRX3 MEAK7 KLK2 SIGLEC8 ASS1 SLC25A13 CDC14B NPEPL1 CYP1A2 DRD1 CENPN RREB1 KLHL9 TNK2
CYP2E1 KLK10 PTMA HLA-DRA PDE4DIP TEAD3 OSBPL7 AKAP13 CHRNA5 TJAP1 HTR5A NQO2 CBLL1 KDM5B FTSJ1 ZWINT ABI2 P2RY2 PPP2R5B FBXO9 AP2S1 SMC3 REEP4 LAP3 IDH3A
APMAP P2RY14 IGHM PSMB1 ALOX5AP CRB1 HUWE1 COPS7B KDM4A ITGA4 EPHX2 ETHE1 CEND1 WASHC3 ACD

Down-regulated or lower (44):
- ABHD5 (abhydrolase domain containing 5, lysophosphatidic acid acyltransferase)
- ALDH9A1 (aldehyde dehydrogenase 9 family member A1)
- ALDOA (aldolase, fructose-bisphosphate A)
- ATRX (ATRX chromatin remodeler)
- ATXN10 (ataxin 10)
- ATXN7L1 (ataxin 7 like 1)
- AURKA (aurora kinase A)
- BCAT1 (branched chain amino acid transaminase 1)
- CAMSAP1 (calmodulin regulated spectrin associated protein 1)
- CAPRIN2 (caprin family member 2)
- CASP1 (caspase 1)
- CCNC (cyclin C)
- CD7 (CD7 molecule)
- CDKN1B (cyclin dependent kinase inhibitor 1B)
- CEP83 (centrosomal protein 83)
- CLDN7 (claudin 7)
- CLEC16A (C-type lectin domain containing 16A)
- CLEC1B (C-type lectin domain family 1 member B)
- CMPK1 (cytidine/uridine monophosphate kinase 1)
- CORIN (corin, serine peptidase)
- CORO1A (coronin 1A)
- CPNE3 (copine 3)
- CPNE6 (copine 6)
- CTRB2 (chymotrypsinogen B2)
- DLEC1 (DLEC1 cilia and flagella associated protein)
- DOCK6 (dedicator of cytokinesis 6)
- DYNLL1 (dynein light chain LC8-type 1)
- EHD1 (EH domain containing 1)
- ERBB2 (erb-b2 receptor tyrosine kinase 2)
- ERBIN (erbb2 interacting protein)
- GAR1 (GAR1 ribonucleoprotein)
- GPRASP3 (G protein-coupled receptor associated sorting protein family member 3)
- GYPA (glycophorin A (MNS blood group))
- L1CAM (L1 cell adhesion molecule)
- L1TD1 (LINE1 type transposase domain containing 1)
- MBTPS1 (membrane bound transcription factor peptidase, site 1)
- PLEKHJ1 (pleckstrin homology domain containing J1)
- PLXND1 (plexin D1)
- RALGDS (ral guanine nucleotide dissociation stimulator)
- REX1BD (required for excision 1-B domain containing)
- SLC27A3 (solute carrier family 27 member 3)
- TERF2IP (TERF2 interacting protein)
- ZNF783 (zinc finger protein 783)
- ZNHIT2 (zinc finger HIT-type containing 2)
